Organism: Homo sapiens
Source: Harmonizome dataset LINCS L1000 CMAP Signatures of Differentially Expressed Genes for Small Molecules
Set type: small molecule perturbation
Association: gene-small molecule associations by differential expression of gene following small molecule perturbation
Measurement: gene expression by L1000 assay

Increased expression (60):
- 1060P11.3
- ADIRF (adipogenesis regulatory factor)
- ARG2 (arginase 2)
- ARMCX1 (armadillo repeat containing X-linked 1)
- ASNS (asparagine synthetase (glutamine-hydrolyzing))
- ATP11B (ATPase phospholipid transporting 11B (putative))
- CA2 (carbonic anhydrase 2)
- CASP1 (caspase 1)
- CD40 (CD40 molecule)
- CFB (complement factor B)
- CHGB (chromogranin B)
- CITED2 (Cbp/p300 interacting transactivator with ED-rich tail 2)
- COXFA4L2 (cytochrome c oxidase hypoxia associated subunit FA4L2)
- CPB1 (carboxypeptidase B1)
- CPE (carboxypeptidase E)
- CRABP2 (cellular retinoic acid binding protein 2)
- CTNND1 (catenin delta 1)
- CYP4B1 (cytochrome P450 family 4 subfamily B member 1)
- FGL2 (fibrinogen like 2)
- FHL1 (four and a half LIM domains 1)
- GJA1 (gap junction protein alpha 1)
- GNA15 (G protein subunit alpha 15)
- GREM1 (gremlin 1, DAN family BMP antagonist)
- H1-2 (H1.2 linker histone, cluster member)
- H2AC6 (H2A clustered histone 6)
- H2BC5 (H2B clustered histone 5)
- KCNK3 (potassium two pore domain channel subfamily K member 3)
- KRT13 (keratin 13)
- KRT15 (keratin 15)
- KRT19 (keratin 19)
- KRT5 (keratin 5)
- MAGEA3 (MAGE family member A3)
- MFAP5 (microfibril associated protein 5)
- MSMB (microseminoprotein beta)
- NMU (neuromedin U)
- NPTX2 (neuronal pentraxin 2)
- NT5DC2 (5'-nucleotidase domain containing 2)
- OLFM4 (olfactomedin 4)
- P3H2 (prolyl 3-hydroxylase 2)
- PCK2 (phosphoenolpyruvate carboxykinase 2, mitochondrial)
- PCP4 (Purkinje cell protein 4)
- PDZK1IP1 (PDZK1 interacting protein 1)
- PLAGL1 (PLAG1 like zinc finger 1)
- PPP1R3C (protein phosphatase 1 regulatory subunit 3C)
- PRDX2 (peroxiredoxin 2)
- RARRES2 (retinoic acid receptor responder 2)
- RGCC (regulator of cell cycle)
- S100A4 (S100 calcium binding protein A4)
- S100A8 (S100 calcium binding protein A8)
- SDC1 (syndecan 1)
- SERPINI1 (serpin family I member 1)
- SLC27A3 (solute carrier family 27 member 3)
- SLC3A1 (solute carrier family 3 member 1)
- SLC6A8 (solute carrier family 6 member 8)
- SLPI (secretory leukocyte peptidase inhibitor)
- SPINT2 (serine peptidase inhibitor, Kunitz type 2)
- TSPAN12 (tetraspanin 12)
- VEGFA (vascular endothelial growth factor A)
- VSNL1 (visinin like 1)
- VTCN1 (V-set domain containing T cell activation inhibitor 1)

Decreased expression (32):
ARHGEF6, CBR3, CDH2, CHL1, CRIP1, CSGALNACT1, CXCL8, CYTL1, DLC1, ECI2, EGR3, ELK3, FOLR1, HSPD1, ITM2A, NAV2, NEDD9, NFIB, NOTCH2NLA, PRKCA, PTGES, RAMP1, RCAN1, SLC25A14, SORD,
SOX9, SRC, STOM, TFAP2B, TNC, TSPAN8, ZBTB18

Gene set: BRD-K51816706_Oxindole I_HA1E_6.0_h_10.0_um
